AA-13-DN24_1uM
Homo sapiens, Harmonizome dataset NIBR DRUG-seq U2OS MoA Box Gene Expression Profiles

Dose=1uM, Eliprodil, NMDA Antagonists targeting GRIN1 (Novartis, 60703)

Link: https://pubchem.ncbi.nlm.nih.gov/compound/60703
Set type: drug perturbation
Association: gene-drug perturbation associations by differential expression of gene following drug perturbation
Measurement: gene expression by RNA-seq

Increased expression (33):
TMSB10, POLR2L, RPS27L, RPS12, UQCRQ, MYL6, COPS9, CDC16, ATP5F1E, COX7C, RPLP2, COX6C, RPL37, UQCR11, ATP6V0B, RPL22, IFI27L2, RPS24, NPC2, RPS17, TOP2A, UQCR10, RPL31, BEST1, C19orf33,
RPS27A, STMN1, RPL26, NDUFS5, LSM2, RPS20, DNAH17, DDX3X

Decreased expression (56):
TUBB2B, TMEM94, ATN1, YEATS2, PMEPA1, ATP6V0C, PGAM4, CDK11A, MTCH1, RPL3, VPS72, CNPY4, RTL8C, NCDN, TLN1, FLOT1, ZNF428, CPSF1, EFHD2, CLTB, EEF1A1, CD70, ITM2C, KATNB1, PRR11,
LMAN2, PLOD3, CALB2, MRGBP, TGFB1, KPNB1, CNDP2, LDB2, SLC25A29, KXD1, NKIRAS2, KISS1, TMEM54, RCC1, PPP4R1, MAF1, TENM3, AMPD2, SSBP3, ZNF580, SLC16A2, PCBD1, PKM, CAMK1, PPME1,
RTKN, SV2A, RAD23A, MAGED4B, PHF5A, POLDIP2
